Organism: Homo sapiens
Source: Enrichr library LINCS L1000 Chem Pert
Set type: genes differentially expressed after treatment with a drug or compound
Resource: https://clue.io/

Up-regulated or higher (55):
- AHR (aryl hydrocarbon receptor)
- AKR1C3 (aldo-keto reductase family 1 member C3)
- ARHGAP25 (Rho GTPase activating protein 25)
- ATP2A3 (ATPase sarcoplasmic/endoplasmic reticulum Ca2+ transporting 3)
- ATP2B1 (ATPase plasma membrane Ca2+ transporting 1)
- BAP1 (BRCA1 associated deubiquitinase 1)
- BHMT2 (betaine--homocysteine S-methyltransferase 2)
- BNIP3L (BCL2 interacting protein 3 like)
- CAPG (capping actin protein, gelsolin like)
- CCL5 (C-C motif chemokine ligand 5)
- CCND2 (cyclin D2)
- CTBP2 (C-terminal binding protein 2)
- DDB2 (damage specific DNA binding protein 2)
- DICER1 (dicer 1, ribonuclease III)
- DTX2 (deltex E3 ubiquitin ligase 2)
- ELAC2 (elaC ribonuclease Z 2)
- ENDOU (endonuclease, poly(U) specific)
- FOXC2 (forkhead box C2)
- FPGS (folylpolyglutamate synthase)
- FRMD4A (FERM domain containing 4A)
- FZR1 (fizzy and cell division cycle 20 related 1)
- GGCX (gamma-glutamyl carboxylase)
- HUNK (hormonally up-regulated Neu-associated kinase)
- HUS1 (HUS1 checkpoint clamp component)
- IFNW1 (interferon omega 1)
- ITGBL1 (integrin subunit beta like 1)
- JMJD7 (jumonji domain containing 7)
- JPT2 (Jupiter microtubule associated homolog 2)
- KCND3 (potassium voltage-gated channel subfamily D member 3)
- KCNK1 (potassium two pore domain channel subfamily K member 1)
- KLHL20 (kelch like family member 20)
- LAMB4 (laminin subunit beta 4)
- NCAPD2 (non-SMC condensin I complex subunit D2)
- NPM1 (nucleophosmin 1)
- NPM3 (nucleophosmin/nucleoplasmin 3)
- NR1H2 (nuclear receptor subfamily 1 group H member 2)
- NR2E3 (nuclear receptor subfamily 2 group E member 3)
- NR4A2 (nuclear receptor subfamily 4 group A member 2)
- NTRK2 (neurotrophic receptor tyrosine kinase 2)
- ODR4 (odr-4 GPCR localization factor homolog)
- OGT (O-linked N-acetylglucosamine (GlcNAc) transferase)
- OR10J1 (olfactory receptor family 10 subfamily J member 1)
- OR7A5 (olfactory receptor family 7 subfamily A member 5)
- PGGT1B (protein geranylgeranyltransferase type I subunit beta)
- PNP (purine nucleoside phosphorylase)
- PRDM10 (PR/SET domain 10)
- PVR (PVR cell adhesion molecule)
- PYY (peptide YY)
- RTN3 (reticulon 3)
- SH3BP5 (SH3 domain binding protein 5)
- TAF4 (TATA-box binding protein associated factor 4)
- UBQLN2 (ubiquilin 2)
- ZNF132 (zinc finger protein 132)
- ZNF821 (zinc finger protein 821)
- ZNF83 (zinc finger protein 83)

Down-regulated or lower (67):
ABHD2, ACTB, ADCY2, ADGRB1, ADK, ADSL, APAF1, ARAP2, ARHGDIB, ARHGEF40, ASGR1, ATF7IP, ATP5MJ, ATP8B4, BABAM2, BAD, BAHD1, BCAT2, BRAP, BTN3A1, BUB1, CAPRIN1, CASP6, CCNC, CD47,
CD84, CDC20, CDH18, CDH4, CEP135, CHD3, CHIC2, CPNE6, CTTN, DAXX, DSN1, DSP, DUSP4, ELK4, FBXW7, FERMT2, FGF18, FUBP1, GAP43, GBE1, GHRHR, GORASP2, GPATCH3, GPR25, HROB,
ICAM3, IFI44L, ITFG1, NFKBIE, NUSAP1, OTOF, OXCT1, RETREG2, RPA3, RPN1, STAT5B, STMN1, TFDP1, TIAM1, TRIB3, UBR5, ZC2HC1C

Set: CPC017 MCF7 6H-roscovitine-10.0
